A549 RALTITREXED 1ΜM 24H
Homo sapiens, Enrichr library Sciplex Drug Perturbation Signatures 2025

Set type: genes differentially expressed after treatment with a drug or compound
Resource: https://jaspar.elixir.no/

Up-regulated or higher (500):
RPH3AL, PTEN, S100A6, ATF3, UQCRC1, CEACAM1, WDR35, AEN, PDE7B, GAPDH, TSC22D2, HERC4, S100A10, NCKAP1, SFMBT2, PTGS2, AP2B1, TTC23, LOC112694756, CLASP2, PARPBP, CARS1, MRE11, FANCI, DSCAM,
IL1RAP, RAD51C, WASF2, PTBP3, USP32, MBNL1, RBMS1, SMG6, SPAG1, LIN9, RTN4, CEACAM6, COL7A1, SPATS2L, SSH2, SMC3, CDK12, LMAN2, COL27A1, GCC2, TOB1, CENPP, GPC1, GPHN, MAP1B,
PTPN14, RSF1, AP1S3, CYFIP2, GDF15, ARHGAP11B, TPM2, RAB1A, FANCM, MDM2, PLCD3, EGFR, PLD5, TRIML2, BTG1, EFNA5, DOCK4, PRKD2, BAZ1A, ZNF654, CD109, BCL2L1, TLK1, PALLD, ZNF638,
SLC3A2, HSD17B12, GBE1, AKAP13, TUBA1B, RIOK3, BDP1, PFKP, GALNT18, MORC4, CASK, MGME1, PPM1G, BASP1, IGF1R, CDPF1, EEPD1, ABHD12, PGM2L1, TGOLN2, SMG9, PLCXD2, CPNE8, CKAP5, RRM2B,
PUF60, RBMS2, NETO2, LCOR, TNFRSF10B, ZNFX1, SLMAP, PRPF40A, CENPE, SIPA1L3, DYNC1LI2, MAP4K3, DDB2, ABTB3, SYNE1, ACER2, FDXR, HSPA5, SCAF11, PPP6R2, KYNU, PPFIBP1, FAT1, SPAG9, ABCA1,
SUSD6, PHPT1, CALM2, FBXL5, GADD45A, FBN2, SH3D19, ADGRG6, SERTAD1, PTPRK, PLCL2, MDM4, NHS, DLG5, ATP6AP2, C5, NFATC3, KDM4B, CCNI, JMJD1C, ATRX, DUSP14, PEAK1, CERS6, PLK2,
LRP10, HSPA9, KRT81, DNAJC1, OSTM1, MLLT3, CIP2A, TRIO, BBC3, CALD1, TMTC3, SAMD4A, PRG2, PRAG1, SLC38A2, VEZT, NTN4, VGLL3, PPIG, CCT7, FSTL4, NEDD4L, RRM1, EREG, TMEM120B,
MYO1B, COL4A5, AHCYL1, VPS13C, INPP5B, STXBP4, SEMA3C, MAST4, PRSS23, APP, WIPF2, SESN2, NONO, TOP2A, PRICKLE2, EPS8L2, RACK1, GSTP1, KMT2C, MSI2, ATP1A4, H3-3B, TNFAIP8, PRR11, LONP2,
DIAPH1, FOSL1, UBB, AKR1C3, RAB33B, UBAP1, SACK1H, ASTN2, TEAD1, PTPRM, BRAF, CENPF, MAP2K4, ATG7, YBX3, TM9SF3, KIF14, CCDC90B, KRT7, HSP90B1, TMEM131, ACTN4, TOPBP1, UBASH3B, AGR2,
MAML2, TFDP2, ESYT2, C2CD3, SLC38A1, FRMD5, BRCA1, TANC1, NR3C1, CSGALNACT1, MUC13, PHLDA3, BLOC1S2, RFX3, ITGB4, CEP152, APOBEC3C, POLK, TOM1L2, TPR, FBXW7, SUCO, DCBLD2, PPP2CB, MFGE8,
MAFK, TNS4, DRAM1, MITF, ERN1, FAM193A, ADAM9, HMGCS1, SLA2, CEP85L, SERPINE2, SEC61A1, TRAM1, DYNC1H1, SPTBN1, KANSL1, DDX56, LTN1, ATAD1, SDC1, CPEB4, SEPTIN7, BRD4, APAF1, CSNK1G1,
TM4SF1, JUN, SMAD3, NIPBL, NRG1, KIF23, ZSWIM6, DDIAS, UBR5, ZNF331, KIF18A, UTRN, STRN3, EXT1, CUL3, CSTF3, HNRNPH1, MKI67, RPAP2, XPC, EBF1, NFKBIB, PFKFB4, DST, TPX2,
TNFRSF10A, EPS8, NEDD4, KDM6A, GRIN2C, CDKL5, CTPS1, ALDH3A1, RBM26, CCNK, FBXO22, GPATCH8, SVIL, ARPC2, AK1, KLF6, YARS1, PLXNB2, UBC, MACF1, AURKB, BAZ2B, SRPK2, ID3, SCG2,
CLDN2, PVR, CTNNAL1, SYTL2, TUFM, YAP1, BAX, PPP1R15A, IARS1, MEF2A, SMOC1, CLDN1, COL5A2, VPS72, MBNL2, DSG2, PCNP, CCNT1, HNRNPU, HKDC1, AKR1B1, AKAP12, GART, ZMAT3, AKAP10,
FAM13B, REXO2, FLRT2, STOM, TOP1, EEA1, IGF2BP3, METTL8, MYOF, AFG2A, PARP4, MED13, EIF2AK4, TARS1, CCDC88A, TP53I3, PTAR1, SEC31A, COL4A6, STK17A, TRIM9, SLTM, BTRC, NSMCE2, MAP3K9,
SMC4, E2F7, ARHGAP42, PPM1D, WWC1, PDIA4, ARIH1, RETSAT, BRIP1, CAPNS1, ITFG1, MBD5, CCDC137, RPS27L, IER3, TIGAR, RPS19, ANXA2, DIAPH3, ATP6V0D1, IMMP2L, GPX1, ACSL3, VTI1A, PCNA,
LARP4, TNFRSF10D, SLC35E3, SNAP25, IKBIP, KIF20B, TRIB3, CRIM1, ASCC3, FAF2, RHOC, CORO1C, PAPPA, USP53, POLH, NPAS2, OGFOD1, CCNG1, GSN, ATOSA, SULF2, MUSK, RBM41, UBE2H, TSR1,
TNPO3, PRDX1, AXL, PSME4, CEMIP2, DDIT3, RGS20, GOLGB1, EXOC4, PCNX1, TANC2, AREG, SYT1, TAF15, ITGA2, SARS2, BAIAP2L1, DAAM1, KRT18, RPS9, IQGAP1, CTNND1, PHACTR4, REV3L, ABCA12,
UNK, RDX, AARS1, TES, KIFC3, SLC52A1, LMO7, TRA2A, NCKAP5, VCAN, MARK2, LMNA, CES2, ABLIM1, TNFRSF12A, ASPM, ABTB2, PTPN11, NTN1, TAGLN2, TAF3, IBTK, TM7SF3, WSB1, PRC1,
CEP128, SPECC1, DUSP16, EPRS1, CDC37, NTPCR, ALCAM, SERPINE1, STAT3, AKAP9, PCNX2, TENT5A, GOLGA4, PTP4A1, MAVS, SRGAP1, CLIP1, R3HDM1, IGFBP4, ANXA1, RNF19B, USP15, ANO6, TLE1, GALNT1

Down-regulated or lower (498):
ABCC1, ABCC3, ABCC4, ACACA, ACTG1, ACTR3, ADAMTS10, ADAR, AGAP1, AGFG1, AKR1B10, AKR1C1, AKR1C2, AKT3, ALDH1A1, ALDH3A2, ANAPC5, ANK3, ANKH, ANKRD11, ANKRD17, ANKRD27, ANXA4, AOPEP, AP2A2,
ARHGAP21, ARHGAP26, ARHGAP35, ARHGDIA, ARHGEF28, ARHGEF9, ARID1B, ARID2, ARL15, ARRB1, ASH1L, ASPH, ATE1, ATP1B1, ATP1B3, ATP2A2, ATP2B1, ATP9A, ATRN, ATXN3, B4GALT1, BCAP31, BICRAL, BIRC6, BLTP2,
BMPR1A, BMPR1B, BRI3BP, BSG, CA12, CACNA1D, CACNA2D1, CADM2, CALU, CAPRIN1, CASTOR2, CATSPERB, CAVIN1, CBX3, CCND3, CDC42BPB, CDC42EP4, CDC42SE2, CDK19, CDYL, CELSR1, CEP170, CEP95, CHD4, CHORDC1,
CLIP2, CLPTM1, CMIP, CNKSR3, CNNM1, CNTN1, CNTNAP3B, CPLX2, CPT1A, CRTAP, CRTC3, CSTPP1, CTBP2, CTCF, CTSD, CUX1, CYP24A1, CYSTM1, DAG1, DAPK1, DCAF6, DENND11, DENND5B, DGKD, DHDDS,
DIP2B, DNAJA1, DNAJC5, DNAJC7, DNM1, DNM2, DOCK10, DSTN, DYM, DYRK1A, ECI1, ECPAS, EDF1, EEF2K, EHBP1, EHMT1, EIF4B, EIF4G1, EIF4G3, EIF5B, EML4, EPB41L4A, EPN2, ERC1, ERC2,
ERMP1, ETV6, EXOC6, EZR, FAM107B, FAM193B, FAM20B, FAR1, FBXL17, FBXL20, FBXO17, FCGBP, FGG, FHIT, FLNA, FLNB, FLVCR1, FN1, FNDC3A, FOXK1, FOXK2, FOXP1, FRMD3, FTL, FTO,
FUT8, GAB2, GABRB3, GCLC, GCLM, GCN1, GCNT2, GIPC1, GMDS, GNAQ, GNB1, GNPDA1, GPC6, GPCPD1, GPR39, GPX2, GRAMD1A, GRAMD1B, GRB14, GSR, GTF2IRD1, HDGF, HEATR5A, HIBADH, HIF1A,
HIP1, HM13, HNF1A, HNRNPC, HNRNPF, HNRNPR, HNRNPUL1, HOMER2, HPCAL1, HSPD1, ID1, IDE, IGSF11, INO80, INVS, IP6K1, IREB2, ITFG2, ITGB1, ITPK1, JARID2, JUP, KCMF1, KDELR1, KDM2A,
KHDRBS1, KIAA1958, KIF13A, KIF2A, KLF7, KNTC1, LARP1, LARP1B, LDHA, LGR4, LIMCH1, LIMS1, LITAF, LLGL2, LPAR1, LPGAT1, LPP, LRBA, LRP5, LRP6, LRP8, LRRFIP1, LRRFIP2, LSM14A, LYN,
MACROD2, MALT1, MAML3, MAP3K2, MAPK10, MAPKAP1, MCM9, MCU, MED13L, MEGF9, METTL16, MGAT5, MGST1, MIA3, MICU1, MIPOL1, MLEC, MLLT10, MLPH, MLXIP, MORF4L1, MPG, MPHOSPH9, MPRIP, MPZL1,
MRPL13, MSH6, MTUS1, MUC5B, MYADM, MYO10, MYO18A, MYO1E, MYO9A, MZT2A, NAMPT, NCOA2, NCOA3, NCOA7, NCOR2, NECTIN2, NEK9, NFAT5, NFIB, NLN, NOL10, NOP58, NPLOC4, NQO1, NR2F6,
NR6A1, NRAS, NRP1, NT5C2, NTRK3, NUMB, NVL, OPHN1, OSBPL10, P3H4, PABPC1, PACS1, PAFAH1B1, PAQR5, PARD3, PATJ, PBX1, PCBD2, PCDH9, PCDHB16, PCED1B, PCSK5, PCYOX1, PDE10A, PDE4B,
PDE4D, PDE8A, PDIA3, PDLIM5, PHF14, PHGDH, PHLPP1, PIGF, PIK3CB, PIKFYVE, PITPNC1, PLCB1, PLCH1, PLEC, PLEKHA7, PLPP1, PM20D1, PMEPA1, POLR2A, POLR2L, PPARG, PPCDC, PPIB, PPP1CB, PPP1R21,
PPP2R2C, PRKCA, PRKCSH, PRPF40B, PRPF8, PRR12, PRTG, PTGES3, PTGR1, PTK2, PTP4A2, PTPN12, PTPRJ, QKI, QRICH1, R3HDM2, RAB10, RABEPK, RAD9A, RALGAPA2, RAP1B, RAPH1, RARRES1, RBFOX3, RBM20,
RBM6, RFX2, RHPN2, RNASE12, RNF19A, RNF213, RNF216, RNF38, RNF43, ROBO1, RORA, RPL15, RPL28, RPL32, RPL37A, RPL38, RPL8, RPLP1, RPLP2, RPS11, RPS14, RPS27, RPS6, RPS8, RPTOR,
RTN3, S100A4, SBF2, SBNO1, SCD, SCN9A, SELENOI, SEPTIN9, SERINC5, SERPINA2, SETBP1, SGCD, SH3PXD2B, SHANK2, SHLD1, SIK3, SIL1, SINHCAF, SLC11A2, SLC12A2, SLC20A2, SLC22A3, SLC23A1, SLC25A2, SLC25A43,
SLC2A3, SLC39A11, SLC6A6, SLC7A11, SLCO3A1, SMARCC1, SMIM44, SMYD3, SND1, SNX14, SOS1, SPATS2, SPG11, SPIDR, SREBF1, SREBF2, ST3GAL2, ST6GAL2, ST8SIA4, STK24, STK38, STX8, SUMF1, SYBU, SYNE2,
TACC2, TAF2, TALDO1, TAOK1, TARBP1, TBC1D8, TBL1X, TBL1XR1, TBX18, TCF25, TCF7L2, TEAD4, TFCP2, TGFBR2, TGFBR3, TGIF1, THSD7A, TLN2, TMCC1, TMEM230, TMSB10, TMSB4X, TMTC2, TNRC6B, TNS3,
TP63, TPCN1, TPD52, TPM1, TPM4, TRAPPC9, TSC2, TTC28, TTC3, TXN2, TXNDC11, TXNRD1, UBA2, UBE2D2, UBE2K, UBE2O, UBE2R2, UBE3C, UBE4B, UBTF, UGDH, USP25, USP3, USP34, USP9X,
UTP20, VDAC1, VDAC2, VKORC1L1, VWA8, WNT7B, WRN, WWOX, WWTR1, XPO1, YWHAE, YWHAQ, ZDHHC17, ZFYVE9, ZMIZ1, ZMYM2, ZNF280D, ZNF609, ZNF618, ZNF652, ZNF704, ZNRF3, ZSWIM5
